Organism: Homo sapiens
Source: Harmonizome dataset CM4AI KOLF21J CRISPRi Gene Perturbation Atlas
Set type: gene perturbation
Association: gene-gene perturbation associations by differential expression of gene A following perturbation of gene B
Measurement: gene expression by RNA-seq

Increased expression (343):
TAS2R5, LYST, MBLAC1, TMEM151A, KCNB1, TOMM20L, SYNPO2L, GRXCR2, TNFSF15, RASSF10, TRPC3, ZBTB42, SLC25A47, CABS1, CCDC68, TMEM191B, PROB1, CD160, CRB2, KREMEN2, CRYZ, C19orf73, CST11, ABCC6, PDE6C,
NYAP2, TXLNB, FGF20, SLC6A4, FGD2, ZNF503, ZNF491, GIP, NIPSNAP3B, CTRL, ALOX15, TES, PTGES3L, AIFM3, C9orf152, NLRP10, SHISA7, SLC28A2, PRSS36, GNG12, HEPHL1, LRRC63, OXT, MMP20, IL2RB,
DIO1, RASSF6, MYO1A, KLLN, GYS2, RPL3L, HSBP1L1, CYP1B1, CACNA1F, CSMD3, CD300A, GFAP, OLIG1, LIN37, COL8A2, XCL1, KCNMB1, ADAD1, SLC23A3, ARHGEF12, NRROS, TRPV6, CA3, CA9, GSTT2,
NHSL3, UNC93A, YIPF5, ROPN1B, CLDN14, CLDN16, CLDN11, TRPC7, ACTA2, SRGN, FOXN4, PDC, TBC1D3B, BDKRB2, PCP4L1, MAP6D1, TRPA1, GNGT2, CCDC9B, NIBAN3, SAXO5, THSD8, EXOC1L, ADAMTSL4-AS2, DUSP13B,
PRRT1B, CCDC194, C1orf202, LOC122526780, SMIM45, PVALEF, H3-7, H2BW1, SLC49A3, SMIM38, REXO5, C4orf50, SYT15, MYO18B, LIX1, SCN10A, FAM43B, FOSL2, STAC, PCDHB10, PTPRH, OAS3, PCDHA2, SLFN14, SCRG1,
TMEM229A, ELAVL4, TAS2R31, DPF3, FAM153A, ANXA13, NR1I3, ZIC4, BEST2, LGSN, NPIPB7, HAL, VCX3B, SCART1, RGS20, PGLYRP1, ATP2B3, CDKN2A, FAM186A, RNF113B, SH3TC2, PDE1B, AWAT1, S1PR1, SYCP1,
CHRNB4, SMIM22, KLF2, KLF4, CAMK2B, WFDC8, ADAM8, F2RL2, KCNF1, CD5L, CD52, ARG1, CLEC4G, CBX8, ENTPD3, MUC19, PRR23A, MROH7, CDHR4, ANKRD61, NCR3LG1, C17orf107, EBF1, IL17REL, CCDC158,
TUBA8, EDN1, LCNL1, LRTM2, CST1, CST9, SV2C, MRAP, ADORA3, NUTM1, S100Z, TEX19, PPP1R14C, EMILIN1, ORM2, RBBP8NL, LGALS14, GFY, NAT2, MEIS2, ADAM12, CNR2, FBXO15, FBXO11, FBXO10,
TTC22, SLC17A3, STRC, SLC36A2, TMEM200B, BCL2L10, SLC38A3, SIAH3, CFAP47, MUC7, SPPL3, PTPN22, SLC4A3, SLC17A8, ANKRD55, ANKRD53, NT5DC4, HTR1B, SIGLEC10, DAPL1, OR5B2, SLC22A31, OCA2, ITGAL, CHRNB2,
MMP13, PPP1R3D, SGSH, PPP1R3A, FRMPD1, ADRA1A, SLCO1C1, ACAN, ARGFX, CLCNKB, IL10RA, SLC51B, CACNA2D4, TMEM86A, PLA2G1B, DNAH8, IL17D, ITIH6, PRDM1, CFAP53, GAD1, TIE1, TP53INP2, STAP1, BTBD18,
GRM2, GRM6, LKAAEAR1, POPDC2, CHRDL2, IL17B, CYP2J2, PATE1, SLITRK1, ACKR2, ADIRF, PSORS1C2, GPR50, SERPIND1, PAQR6, PRSS51, PIK3C2G, TCF21, CPM, FOSB, DDX27, SLC30A9, SORBS2, CER1, LCMT2,
TBCCD1, DMGDH, KLK4, SPOCD1, TFF3, FBXL6, MDM2, DUSP19, ZNF766, MTMR12, INHBA, TOR3A, SYNM, ARHGAP42, UBTF, MARCHF3, BOC, DEF6, CADM2, PTPRO, ERGIC2, PKIB, PPM1B, HS3ST5, IKBIP,
OPN3, WDTC1, FAM227A, MAU2, INTS14, MTERF1, PLA2R1, SDC2, ATXN7L1, TPST2, ZNF90, GPAT4, GCFC2, C5orf15, MCRS1, CTR9, ISG20L2, CLCN6, KIFC3, AP4M1, SSX2IP, CRIM1, SRRM4, INPP5F, ZBTB39,
SLC16A4, RHBDL2, PSAP, TRAPPC8, COG3, CASTOR1, ZNF669, CABIN1, ABHD8, ZNF385D, ACY1, STON1, SEC23A, GPC2, ZBTB40, PHLPP2, RLIM, AHCTF1

Decreased expression (141):
- ACTR10 (actin related protein 10)
- CCT4 (chaperonin containing TCP1 subunit 4)
- CERK (ceramide kinase)
- PHLDB3 (pleckstrin homology like domain family B member 3)
- SHISA6 (shisa family member 6)
- MYOF (myoferlin)
- KDM8 (lysine demethylase 8 (putative))
- CAMK2D (calcium/calmodulin dependent protein kinase II delta)
- PLXNC1 (plexin C1)
- HMGB1 (high mobility group box 1)
- H3C10 (H3 clustered histone 10)
- UQCR11 (ubiquinol-cytochrome c reductase, complex III subunit XI)
- EHD2 (EH domain containing 2)
- SH2D3C (SH2 domain containing 3C)
- TARBP2 (TARBP2 subunit of RISC loading complex)
- GSAP (gamma-secretase activating protein)
- CENPU (centromere protein U)
- TEX261 (testis expressed 261)
- ZDHHC13 (zDHHC palmitoyltransferase 13)
- LPIN3 (lipin 3)
- RSRC2 (arginine and serine rich coiled-coil 2)
- TMEM126A (transmembrane protein 126A)
- RUBCNL (rubicon like autophagy enhancer)
- FUBP3 (far upstream element binding protein 3)
- GJC3 (gap junction protein gamma 3)
- GOLGA8A (golgin A8 family member A)
- LRRC75B (leucine rich repeat containing 75B)
- SIRT7 (sirtuin 7)
- ARRDC2 (arrestin domain containing 2)
- VPS37D (VPS37D subunit of ESCRT-I)
- BMP2 (bone morphogenetic protein 2)
- PYGB (glycogen phosphorylase B)
- RLN1 (relaxin 1)
- MANBA (mannosidase beta)
- GPRASP1 (G protein-coupled receptor associated sorting protein 1)
- ARHGEF15 (Rho guanine nucleotide exchange factor 15)
- IRX3 (iroquois homeobox 3)
- LDHC (lactate dehydrogenase C)
- MANSC4 (MANSC domain containing 4)
- ZNF550 (zinc finger protein 550)
- AHSG (alpha 2-HS glycoprotein)
- SLCO1B1 (solute carrier organic anion transporter family member 1B1)
- USF1 (upstream transcription factor 1)
- THAP9 (THAP domain containing 9)
- PCDHGA6 (protocadherin gamma subfamily A, 6)
- ZFP3 (ZFP3 zinc finger protein)
- TMOD4 (tropomodulin 4)
- WDR93 (WD repeat domain 93)
- SFRP5 (secreted frizzled related protein 5)
- SLC22A1 (solute carrier family 22 member 1)
- MAP6 (microtubule associated protein 6)
- ANO9 (anoctamin 9)
- TMEM100 (transmembrane protein 100)
- THBS3 (thrombospondin 3)
- TMEM190 (transmembrane protein 190)
- SLC12A1 (solute carrier family 12 member 1)
- CCK (cholecystokinin)
- DXO (decapping exoribonuclease)
- SLC26A3 (solute carrier family 26 member 3)
- TOR4A (torsin family 4 member A)
- STKLD1 (serine/threonine kinase like domain containing 1)
- KLHL32 (kelch like family member 32)
- KLK1 (kallikrein 1)
- MAOB (monoamine oxidase B)
- PCDH20 (protocadherin 20)
- IGFBP7 (insulin like growth factor binding protein 7)
- MEDAG (mesenteric estrogen dependent adipogenesis)
- PIK3IP1 (phosphoinositide-3-kinase interacting protein 1)
- TRIM34 (tripartite motif containing 34)
- HECTD1 (HECT domain E3 ubiquitin protein ligase 1)
- ZHX3 (zinc fingers and homeoboxes 3)
- ZNF891 (zinc finger protein 891)
- GEMIN7 (gem nuclear organelle associated protein 7)
- GFUS (GDP-L-fucose synthase)
- EFR3B (EFR3 homolog B)
- UBA52 (ubiquitin A-52 residue ribosomal protein fusion product 1)
- CYCS (cytochrome c, somatic)
- MOSPD3 (motile sperm domain containing 3)
- ADAMTS14 (ADAM metallopeptidase with thrombospondin type 1 motif 14)
- ZNF682 (zinc finger protein 682)
- ZMYND8 (zinc finger MYND-type containing 8)
- THADA (THADA armadillo repeat containing)
- OTX2 (orthodenticle homeobox 2)
- PCNX3 (pecanex 3)
- FBXL13 (F-box and leucine rich repeat protein 13)
- ZNF511 (zinc finger protein 511)
- PSMD11 (proteasome 26S subunit, non-ATPase 11)
- ELP3 (elongator acetyltransferase complex subunit 3)
- STAT6 (signal transducer and activator of transcription 6)
- AHCYL1 (adenosylhomocysteinase like 1)
- FBXW12 (F-box and WD repeat domain containing 12)
- SLC19A3 (solute carrier family 19 member 3)
- TRUB2 (TruB pseudouridine synthase family member 2)
- CD59 (CD59 molecule (CD59 blood group))
- SCN4B (sodium voltage-gated channel beta subunit 4)
- NPHS1 (NPHS1 adhesion molecule, nephrin)
- RHPN1 (rhophilin Rho GTPase binding protein 1)
- AFF3 (ALF transcription elongation factor 3)
- POLR2I (RNA polymerase II subunit I)
- NKIRAS2 (NFKB inhibitor interacting Ras like 2)
- RRAGD (Ras related GTP binding D)
- UBE2E1 (ubiquitin conjugating enzyme E2 E1)
- TMBIM6 (transmembrane BAX inhibitor motif containing 6)
- CPNE4 (copine 4)
- SNTB2 (syntrophin beta 2)
- ZSCAN25 (zinc finger and SCAN domain containing 25)
- PTK2B (protein tyrosine kinase 2 beta)
- HILPDA (hypoxia inducible lipid droplet associated)
- GPC3 (glypican 3)
- PARD6A (par-6 family cell polarity regulator alpha)
- RPS11 (ribosomal protein S11)
- MRPL34 (mitochondrial ribosomal protein L34)
- TM2D3 (TM2 domain containing 3)
- PTPRF (protein tyrosine phosphatase receptor type F)
- IL15 (interleukin 15)
- PRRG4 (proline rich and Gla domain 4)
- MAPK9 (mitogen-activated protein kinase 9)
- CHST8 (carbohydrate sulfotransferase 8)
- ANKRD40 (ankyrin repeat domain 40)
- EIF5A2 (eukaryotic translation initiation factor 5A2)
- TPM3 (tropomyosin 3)
- ZNF362 (zinc finger protein 362)
- LYPLA1 (lysophospholipase 1)
- SCMH1 (Scm polycomb group protein homolog 1)
- NAV2 (neuron navigator 2)
- GAA (alpha glucosidase)
- CCT3 (chaperonin containing TCP1 subunit 3)
- SPTY2D1 (SPT2 chromatin protein domain containing 1)
- PARS2 (prolyl-tRNA synthetase 2, mitochondrial)
- DUSP23 (dual specificity phosphatase 23)
- PLRG1 (pleiotropic regulator 1)
- TRAPPC2 (trafficking protein particle complex subunit 2)
- FKBP11 (FKBP prolyl isomerase 11)
- KIF21A (kinesin family member 21A)
- DUSP3 (dual specificity phosphatase 3)
- PXDNL (peroxidasin like)
- GTF2H2 (general transcription factor IIH subunit 2)
- TMEM18 (transmembrane protein 18)
- RNF220 (ring finger protein 220)
- ATP6V1D (ATPase H+ transporting V1 subunit D)
- NFKBIZ (NFKB inhibitor zeta)

Gene set: ACD
adrenocortical dysplasia homolog (mouse). This gene encodes a protein that is involved in telomere function. This protein is one of six core proteins in the telosome/shelterin telomeric complex, which functions to maintain telomere length and to protect telomere ends. Through its interaction with other components, this protein plays a key role in the assembly and stabilization of this complex, and it mediates the access of telomerase to the telomere. Multiple transcript variants encoding different isoforms have been found for this gene. This gene, which is also referred to as TPP1, is distinct from the unrelated TPP1 gene on chromosome 11, which encodes tripeptidyl-peptidase I. [provided by RefSeq, Jul 2008] (NCBI Entrez Gene Database, 65057)
